Organism: Homo sapiens
Source: Enrichr library LINCS L1000 Chem Pert
Set type: genes differentially expressed after treatment with a drug or compound
Resource: https://clue.io/

Up-regulated or higher (54):
ASAH1 ATP2A3 ATP2C1 CACNA1I CALU CDK5 CDK5R1 CEP290 CEP76 CHD8 COCH CPD CSGALNACT2 CTSE CXCL2 DBP DKFZP434A062 DTNA ECHDC2 EHBP1 ETF1 HAVCR1 HLA-DRA HLF HNRNPA3
IL16 ITCH ITGA2B KCNJ12 KLK8 L1CAM LST1 MAPK13 MBOAT7 NOX4 NOX5 NPHS1 NR0B1 NR0B2 NRIP2 NRIP3 PAX4 PIN1 PLCE1 PPIA PRPF18 RAP1GAP RNASEH2A RPS6KB1 SIGLEC8
SLC25A13 SPICE1 VCL WASHC3

Down-regulated or lower (35):
- HS3ST3A1 (heparan sulfate-glucosamine 3-sulfotransferase 3A1)
- ZNF83 (zinc finger protein 83)
- ASGR2 (asialoglycoprotein receptor 2)
- IARS2 (isoleucyl-tRNA synthetase 2, mitochondrial)
- F3 (coagulation factor III, tissue factor)
- ZNF862 (zinc finger protein 862)
- CCL5 (C-C motif chemokine ligand 5)
- PLEKHJ1 (pleckstrin homology domain containing J1)
- GPRASP3 (G protein-coupled receptor associated sorting protein family member 3)
- FN1 (fibronectin 1)
- HK1 (hexokinase 1)
- HLA-DRB6 (major histocompatibility complex, class II, DR beta 6 (pseudogene))
- ZYX (zyxin)
- CLDN18 (claudin 18)
- CIB2 (calcium and integrin binding family member 2)
- HEMK1 (HemK methyltransferase 1, mitochondrial release factors N(5)-glutamine)
- AKAP9 (A-kinase anchoring protein 9)
- BMP7 (bone morphogenetic protein 7)
- BAIAP3 (BAI1 associated protein 3)
- ZSCAN16 (zinc finger and SCAN domain containing 16)
- ZSCAN12 (zinc finger and SCAN domain containing 12)
- BABAM2 (BRISC and BRCA1 A complex member 2)
- HAT1 (histone acetyltransferase 1)
- ZZEF1 (zinc finger ZZ-type and EF-hand domain containing 1)
- ARHGAP25 (Rho GTPase activating protein 25)
- PIK3R4 (phosphoinositide-3-kinase regulatory subunit 4)
- ZNF91 (zinc finger protein 91)
- CBX8 (chromobox 8)
- DTNB (dystrobrevin beta)
- IGF2BP2 (insulin like growth factor 2 mRNA binding protein 2)
- ARTN (artemin)
- ZNF821 (zinc finger protein 821)
- G3BP1 (G3BP stress granule assembly factor 1)
- BNIP3L (BCL2 interacting protein 3 like)
- NTRK2 (neurotrophic receptor tyrosine kinase 2)

Gene list: CPD002 MCF7 6H-roxatidine acetate hcl-10.0
